# Cell-essential genes in SKM-1

Organism: Homo sapiens
Source: BioGRID ORCS
Library: Focused Ras Synthetic Lethal Human CRISPR Knockout Library (CRISPRn, knockout, Cas9)
Format: Pool, negative selection
Genes scored: 18663
Analysis: Log2 Fold Change (L2FC)
Hit criterion: Score.1 (CRISPR Score (CS)) < -1.0
Study: Wang T (2017), PMID 28162770

The Wang et al., 2017 library contains the Wang et al., 2015 library + a sub-library targeting 497 additional protein-coding genes

Hits (2105):
SF3A1, PRPF8, RPS3A, RPL32, GMPPB, SNRPF, TRMT112, RAF1, POLR2J3, EIF2S1, RCC1, CCT2, ATP2A2, RPL8, UMPS, XPO1, BUB3, TXNL4A, SF3B3, VCP, RPS8, GINS2, RPL23A, TTC27, RRM1,
POLR2L, DBR1, MYC, ATP6V0C, RPS28, KPNB1, RRM2, RAN, HSPE1, EIF3G, USP5, PTPMT1, RPL11, POLR2J2, POLR2J, SARS1, DYNC1H1, ECD, EIF4A3, GPN2, WASHC1, SEC61A1, RPP21, SHOC2, SF3A3,
HINFP, DHODH, EIF3D, MARS1, RPS13, AHCYL1, NAA25, CEBPA, PSMG3, WDR43, DHFR, EFTUD2, PRPF31, PPAT, RPL14, RFC5, SF3A2, PREX1, GNG5, CDK6, CDC45, GOLGA6L1, PRMT5, UTP20, HSPA5,
EIF6, CCT3, YARS2, POLE2, POLR3H, PMF1, RPL27A, ATP6V1A, ATIC, RPS7, IGF1R, ALG2, RPL15, RNGTT, POLR1B, ELP6, NARS1, RUVBL1, DNM2, PSMA2, RBM14, RBM14-RBM4, CDC16, ATP1A1, IRS2,
TSR2, PSMA7, SEPSECS, PIK3C3, RPS19, RPS23, SCD, EEF1A1, LRR1, CCT4, CKAP5, RPS4X, EXOSC6, RUVBL2, STAG1, BCL2, PHF5A, GART, RPS3, SMC3, CHMP4B, DHX33, PELP1, RABGGTA, CHORDC1,
CERS2, RPS11, CLP1, COPB1, EIF2B3, KRAS, EEF2, WDR1, PRPF19, IARS1, RPS9, CFAP298, SNRNP200, TIMELESS, TRAPPC1, PSMD14, DAD1, HSD17B10, AURKB, SLC5A3, BIRC5, RPL13, POLR2D, PRIM2, ARL2,
LSM2, PSMA6, DCAF1, NUP98, MCM3, DDX21, PFAS, NSMCE3, RPL18, RPL3, CDIPT, CAD, PSMD12, GFPT1, POLR2C, TBCC, WDR75, DDI2, UTP23, ADSL, CDK1, SF3B2, AIRIM, MVD, RPL9,
NUP62, ALDOA, RPS25, RPS12, PPCDC, SSU72, DHDDS, BUD23, QARS1, NXF1, CCT6A, CTPS1, RCE1, NUP85, PPP1CB, TRRAP, CDCA8, UBE4B, SMU1, PSMB3, RPL10, TPI1, HSPA9, RPS15A, SRSF1,
RPL5, POLA2, PCNA, RFC3, SPI1, DPH3, H2AC18, H2AC19, TAFAZZIN, RBX1, LAS1L, COPB2, ISCU, RPS14, MAPK1, NOP58, ERCC2, DCTN5, RPLP0, EIF4G1, RPS5, VPS25, DDOST, ICMT, DHPS,
DDX1, POC1A, UTP4, ZNHIT2, RPS2, METTL16, SEC22B, RPS10, TRMT61A, DDX23, PRPF4, PRMT1, RPL7A, HAUS5, PTMA, RPL35A, FKBPL, U2AF2, UTP6, DHX15, GPN3, RPL37, RPS15, TARS1, SMG5,
NRDE2, CTU2, IMPDH2, RPS27A, GATB, POLR2A, RPSA, DTYMK, WDR74, TCP1, TTI1, PPP2CA, RPL26, SNRPD2, RPL38, VARS1, PHB2, DPAGT1, ATP6V1B2, SPC24, TFRC, NUDCD3, SLC20A1, PSMA1, KRI1,
DOLK, RPN1, PES1, RPS17, PAK1IP1, POLE, SRSF2, WDR4, SNRPD3, MED11, HDAC3, RPL37A, TUBB, UBL5, XRCC3, SNRPE, EIF3B, RPS6, TELO2, NOP2, SARS2, IMP3, CBFB, NPIPA1, SDAD1,
USP32, PRPF38B, RPS16, RPL24, POLR1F, EIF1AX, EIF5B, POLR2B, DCAF7, METTL1, HARS1, UHRF1, RACK1, PYROXD1, WDR18, GOLGA6L4, CARS1, RAD9A, POLR1A, NAMPT, SMC1A, RPL36, CSE1L, INTS3, OGDH,
CYCS, GRWD1, PSMC4, NOC4L, NPLOC4, PAICS, ENO1, TUBGCP2, NDC80, SOD1, RPL13A, NUBP1, POLA1, EXOSC7, NOP16, IPO13, SNU13, SMC2, PPP1CA, SEC13, MED16, EIF3CL, H3C15, H3C14, NCBP2,
PSMD1, RFT1, CHMP2A, TANGO6, WEE1, SDHB, PGM3, RPL6, DNMT1, SCAP, ETF1, PMVK, PSMC3, ZBTB11, TYMS, TNPO3, ACTL6A, TUT1, YARS1, NUP93, PLK1, LTO1, SNAPC4, NUP160, DDX46,
DUT, VPS28, HNRNPK, MARS2, U2AF1, ZNG1C, ZNG1E, RBM8A, TMX2, ESPL1, CIAO1, ATP6V0D1, UBA3, PRELID1, PSMC2, CCND3, PRPF6, CCNH, PAFAH1B1, SYVN1, GTF2B, ZFR, SNRNP25, ZMAT2, COA5,
WDR3, PSMD11, MCM2, EIF3A, H3C13, XAB2, DNAJC9, RABGGTB, EIF3C, PGS1, GPS1, THOC7, TAMM41, ATP6V1F, SAP18, EEFSEC, FARSA, RPTOR, DDX49, PSMC5, LONP1, GAPDH, GET4, WDR33, ZPR1,
PDCD2, WDR77, GEMIN5, PSMD13, ADRM1, FPGS, ELP5, ANKLE2, NAA10, HEATR1, ISG20L2, KIF11, RFC2, UPF2, ARCN1, RPL30, NUP205, RPL10A, CHAF1A, PSMB4, BRF2, CTC1, PPP4C, EPRS1, OGT,
GUK1, ATP6V0B, HMGCR, AASDHPPT, MOGS, EIF2S3, RPL23, FURIN, CIAO2B, RNH1, UQCRC2, NRF1, IMP4, EMG1, MRPL43, ELAC2, HCFC1, NFS1, ANAPC5, NCAPD2, ABHD11, DHRSX, TUBG1, CHMP6, POLD2,
STT3A, TARS2, ATL2, ELP3, TBCD, RPA1, DYNLL1, MPHOSPH10, INCENP, FAU, MED24, PET117, GTF3A, OSGEP, SNRPD1, ABCB7, PSMD3, VPS13D, PSMA3, PSMC6, ATXN2L, AQR, VPS29, COG4, NOP9,
UBA5, EIF1AD, WDR12, NUP155, MAGOH, CCNA2, DPY30, CHERP, PUF60, EXOSC10, RPL18A, NUDC, TFIP11, WAPL, MCMBP, NDOR1, AHCY, MTPAP, VMA22, LIPT2, SF3B5, SMC5, PPP1R8, RAD51, RARS1,
ZBTB35, POLR2I, EIF2B2, MCM5, CENPM, WARS1, GCLC, EXOSC4, KRR1, PSMD6, POLR3C, RUNX1, POP7, UFC1, DYRK1A, RAE1, SEPHS2, CCT7, SRBD1, GTPBP4, GSPT1, MED1, TIMM10, ORC6, SMARCA5,
TBCA, BPTF, PFN1, TRPM7, TERF2, BUD31, COPS6, COPE, HAUS8, DNLZ, THOC3, NAT10, SLC35B1, CCT5, PWP2, HMGCS1, SF1, ACIN1, AP2S1, CNPY2, TBC1D3G, PI4KB, TONSL, UBA1, CLTC,
DDX54, POLR3A, CPSF3, DCTN2, RPL12, NAA50, NELFB, POLR3B, SNRNP35, WTAP, BCS1L, FARS2, PMF1-BGLAP, DDX51, PCBP1, RPP30, FARSB, MAU2, RAD51C, MED19, MYBBP1A, UPF1, DKC1, PSMD2, ERH,
POLR3K, ELOVL1, PRCC, ANAPC11, HJURP, NSMCE1, HSCB, SF3B1, EIF5AL1, HNRNPL, NUP43, TRAPPC4, TRIAP1, EIF5, TEN1, TEX10, UBR4, DDX56, EIF5A, RARS2, CDC123, CDT1, COX15, PRIM1, CAPZB,
KAT5, MED17, PGK1, USO1, RPL4, STK11, NVL, DNAAF10, GTF3C2, LIAS, EARS2, BYSL, MCM4, QRSL1, EIF2B1, RFK, MVK, PELO, SACM1L, NR2C2AP, NUP133, MTHFD1, NUP88, PNKP, CPSF6,
PCYT1A, CEP57, LAMTOR2, RCL1, WDR46, CEP55, RBM17, CCT8, NBPF10, PRC1, INTS5, MRPL21, RAD51D, ELP1, PSMA5, RANBP1, SART3, POP5, XRCC5, POLR1C, TADA2B, NGDN, SNRNP70, H2BC21, EIF3L,
RPL34, COX17, PCF11, TUBA1B, DNAJB2, ZNG1F, NCAPG2, UBA52, H2BC13, MED20, SMG1, DARS2, HTATSF1, MOB4, COX10, INTS1, PPIL2, TICRR, NUP107, ASH2L, BAP1, POLR1G, ABCF1, MYH9, DONSON,
PGD, CPSF1, MAX, NUF2, GEMIN4, CFL1, GNB1L, TBC1D3C, YAE1, KARS1, DHX8, DOHH, NUDT21, SRRM1, AARS1, ALG14, RAVER1, TSR1, KAT8, RFC1, SUPV3L1, LARS2, FAM50A, FNTB, TKT,
NOL10, INTS9, TP53RK, TPT1, NGLY1, AAMP, TERT, ARMC7, NHP2, PMPCB, PSMB7, LSM7, PNPT1, PPP1R15B, GTF3C4, SDHA, MRPS16, RBM28, MRPL28, CLNS1A, NOL6, NSF, TAF6, MASTL, DDX20,
GNB1, CDC37, 729574, SART1, ANKRD49, SPTLC2, MRPL4, PMPCA, BUB1B, H2AC20, GCN1, NOL9, CDS2, POT1, KMT5A, MRPL23, TSEN34, TARDBP, NUDT11, SNAPC5, POLG2, CSTF1, NSL1, RRS1, DLST,
CENPN, BANF1, WDR5, PPCS, RPL17, UBE2N, CDC23, LDB1, UNC50, ALYREF, NDUFAB1, RAD21, COX4I1, PHLDB3, ZMAT5, DMAP1, RPLP2, GMPS, COX11, MRPS24, CTR9, POLR2G, SRP54, THOC5, GNL3,
HGS, MRPS15, RPL7L1, POLG, SAE1, TRAPPC5, SGF29, NCAPH, LARS1, NFYA, AFG2B, U2SURP, NUP153, RPS18, RPS29, TBC1D3, ERCC1, AURKA, DDB1, MCM7, TAF3, EIF3I, SETDB1, GTF3C1, SHQ1,
NIP7, GINS3, CDC27, TSLIG1, ABCE1, RPL35, STRIP1, NOM1, METTL14, GTF2H4, HSP90B1, HMGB1, TACC3, RNPS1, PPP2R3C, MAD2L2, MRPS6, SCAF1, ATP6V1D, DIS3, PHB1, RACGAP1, RPL27, STEAP3, TBC1D3F,
TBC1D3H, TTC1, HUS1, HECTD1, EIF3K, RPL31, EIF2S2, HYOU1, MRPL53, CDC5L, CDK9, LIG1, RBM19, CLSPN, LUC7L3, SAP30BP, LIPT1, MTG2, RNF40, CDIN1, PREB, RPAP1, UROD, FBL, SPDYE5,
HSF1, CDAN1, CDC20, NLE1, TMED10, PKM, RTCB, ALG1, UBE2I, YRDC, ATP5F1A, MAT2A, XRCC6, SGO1, ATXN7L1, RGPD5, RGPD6, AHCTF1, H2AC14, ATP2C1, AK6, SNRPG, CHMP7, MAD1L1, RPP40,
CNOT1, SKIC8, RBMX, CTAGE8, VMP1, GTF2H3, METTL3, INTS11, ORC1, CENATAC, STEEP1, PSMD4, NPIPB5, GADD45GIP1, CTCF, LIN52, RPL39L, USP17L21, H2BC18, POLR1E, FDXR, GOLGA6A, HSPD1, MDN1, SS18L2,
ACTR2, ACLY, COX6B1, MRPS27, SETD1B, ERCC3, PSMB6, COG3, UQCRC1, PARG, PWP1, DNAJC11, CEP43, METAP2, NUP214, ATP6AP2, CHD4, TOP2A, RTF1, SPTLC1, ALG9, MMGT1, PSMD7, ZNG1B, GARS1,
PDCL, PKMYT1, SLC7A6OS, SPOUT1, ANAPC4, TWNK, KDM8, ENY2, RPL19, MED21, ZCRB1, IGBP1, MICOS10, CPD, ZC3H4, DDX39B, PRKDC, COA7, DHX38, NUDT10, MRPL38, NCBP1, PPP1R10, WBP11, HAUS3,
MAK16, ATMIN, HAUS4, H2BC7, ELP4, NUDT4, URB2, CENPA, LETM1, MMS19, NAPA, CARNMT1, CENPW, PSMA4, DHX37, TTI2, WDR82, MED8, NUS1, USP14, SON, GRPEL1, PPP1R11, SUPT20H, TMED2,
DAP3, SUPT6H, KDSR, THOC2, ADSS2, PRKCE, TRNAU1AP, WNK1, NAA15, SDE2, EIF2B4, THG1L, KTI12, CHKA, HAUS1, IREB2, PARS2, DGCR8, URM1, EZH2, TSEN54, DARS1, INTS2, HEMK2, TOMM22,
DNAJA3, NCAPH2, RBBP4, RPA2, WDR36, YJU2, GNL3L, MRPL37, H4C14, H4C15, PFDN6, ATP6AP1, BRAF, SUPT7L, USP35, MCL1, MRPS35, FEN1, UTP15, UFSP2, AARS2, SRCAP, RNASEH2A, MAD2L1, DCTN3,
CSNK2B, MED14, GET1, GSS, RNPC3, COPS5, DTL, GGA3, KANSL2, PIM2, CPSF2, PGAM1, TBC1D3B, RTEL1, CWC15, PNISR, OSBP, VPS33A, ATP5F1B, DHX30, ALDH18A1, GFER, GPI, MCM6, TIMM44,
SNUPN, NSMCE4A, MED18, DDX27, RINT1, NARS2, TAF5L, UFD1, AUP1, PSTK, DNAJC8, KNTC1, MRPL46, NFE2L1, SPATA31A3, MRPL57, RANBP3, IPO9, TRNT1, MRPL34, COPS3, TAF6L, MYBL2, POC5, SNRPA1,
NOTCH2NLA, CTAGE9, CUL2, KLF16, YTHDC1, HAPSTR1, CHCHD3, EMC6, NOL12, SETD1A, GAK, TOPBP1, WDR55, ZWINT, MBTPS2, INTS4, LYL1, NOB1, TUBGCP3, EBNA1BP2, NBPF12, RNF113A, NSFL1C, COPG1, PSMB2,
SCRIB, GTF2H1, SRRT, VMA12, ACTR10, ATXN10, SDHC, MRGBP, LTV1, PPP2R1A, TRIM37, GATC, SETSIP, H2AC21, UBE2G2, ACTR8, EIF3M, HNRNPU, MPI, GOLGA8O, H2BC3, SMG7, SUPT5H, VARS2, RHBG,
RPRD1B, CENPK, IPO7, PNO1, PSMD8, RAP2B, TMEM258, ATR, DLD, POLD3, RPL22, AKIP1, LMNA, TUFM, ANKRD20A2P, GPN1, CINP, FDX2, ATRIP, CARS2, DNAJC17, ING3, RPS20, SPATA31A7, EXTL1,
PSMC1, PRORP, YY1, CREBBP, E4F1, NBPF11, MEPCE, TRIM28, COQ2, KIN, RNF103-CHMP3, RAD17, EMC7, EXOSC8, MEX3C, RBBP6, ARPC4, DPH6, MED30, SNIP1, SRSF7, ANAPC2, TOE1, PNN, SBNO1,
H2BC4, TRAIP, VPS11, ACTR6, BCCIP, UGP2, GMEB1, PPP1R2, RAB5C, TAF1C, NPIPA7, NPIPA8, STN1, FZR1, POLRMT, VPS35, KIFC2, IARS2, NSA2, CHEK1, NOC2L, IPO11, RNF168, CCDC134, SLC4A1,
ORC3, PPA2, YME1L1, ACO2, PAK2, PPIA, GANAB, ATAD5, MED25, STIP1, TTF2, UXT, PMM2, LSM12, CNOT11, EIF1, COPZ1, LMO2, NCAPG, TOP1, ESX1, CYC1, RPN2, ROMO1, UNC45A,
TRA2B, GINS4, DCTN1, RPP14, SSRP1, ZBTB17, KAT2A, SKA1, HASPIN, RANGAP1, SNW1, ZNF574, ZC3H10, ANKRD11, HAUS7, 654348, FIP1L1, CSTF3, EXOSC1, KPNA2, RPL7, EXOC3, MRPS25, NUP54, SMC4,
NEDD8, CDC25B, LSM4, RRN3, NAA35, WDR26, EMC1, PABPN1, USP39, EIF2B5, EXOSC2, SDHD, CCAR2, DDX47, SNAPC2, NKAP, TADA1, KCMF1, ATP6V1G1, GTF3C3, ATP5F1D, MYB, CIAO3, RMP64, FAM86B2,
CDK7, DHX9, PRPF38A, URB1, YEATS4, PPIAL4D, RPAIN, TRAPPC8, H2AZ1, TRMT5, ANP32CP, HIVEP3, CEBPZ, CDC26, DCPS, PSMG4, DAXX, DDX52, GIT2, SECISBP2, GABPB1, MED12, SNRPB, DDX55, KIF23,
CCDC86, NBAS, EED, GFI1, MUC20, CDC6, FAF2, SLC4A7, UNC119B, PBXIP1, ALG11, MRPL16, SPDYE6, SREBF1, GATA2, DDX18, MEF2D, TNNT2, COPA, GTF2E2, AFG2A, RIOK2, SAMM50, UBTF, SINHCAF,
SP1, USP17L12, DPH3P1, GTF2E1, MBTPS1, AATF, INTS15, SMARCB1, ERCC4, PCID2, ZNF622, SPATA31A5, IRX6, NEFM, MTRNR2L8, WDR25, GLE1, ORC4, DHX16, EMC2, GNB2, KCTD10, TEDC1, HMGB3, SNF8,
RBM15, TEFM, SEL1L, TSC2, TIMM23, SMARCD1, ELOB, EPC2, PPP1R18, RAP1GDS1, TOMM40, LARP4B, FAM32A, H3C2, GNL2, ILF3, TOMM20, ELOC, SRP14, EXOC7, PRKAR1A, SCO2, NUBP2, MRPL12, PCBP2,
SRF, MRPL48, TBCB, CENPI, PTPA, RABGEF1, ANKRD33B, RPL28, PDCD6IP, SYMPK, POLD1, MRPL42, COPS4, CRNKL1, MIS12, LSM11, SRP19, GCSH, MTOR, PIK3CD, KMT2B, MRPL18, SNAPC1, TFAP4, CLEC11A,
CTAGE4, GPX4, H2AC13, MAPK3, PSMB1, PPP6C, AGAP9, PDE4DIP, GET3, TRIR, HNRNPC, SRP72, RMP24, PTPN23, NOP10, AP2M1, HNRNPA2B1, XPO5, FANCD2, TAF1D, DIMT1, FOXM1, H2BC12, NEDD1, PGGT1B,
USP10, NOL11, GBF1, VRTN, CACNA1S, RNF20, ANKRD20A3P, ANKRD20A4P, PPAN, PPAN-P2RY11, TPSG1, BRD10, PRPF3, REV3L, GIGYF2, PAM16, PDSS2, ILF2, NPM1, OSTC, EXOC2, NUMA1, SRSF3, PRAMEF6, CITED2,
INO80, NSMCE2, TRIM52, F8A1, F8A2, F8A3, NLRC5, CDK12, PRPF18, MRPL44, RICTOR, UTP14A, VPS45, E2F3, SLC33A1, MRPL51, RTTN, EIF4B, NOP56, SUPT16H, PRKAA1, ZC3H3, COASY, RIOK1, ZSWIM8,
RAD1, TAF5, DNAJB11, PLA2G4E, RNF214, CEP131, MFAP1, RBM39, OIP5, COQ4, TSEN2, MAPK7, GOLGA6D, RABIF, S1PR4, ATPAF2, VPS18, YWHAZ, ZNF367, LSG1, POLR2E, BRPF1, DDX10, GINS1, DDX41,
MBD2, NBPF1, PLRG1, NBPF15, ATP1B3, MIS18A, FBRS, PDRG1, CAND1, ZNF598, GOLGA8N, PIM3, RPA3, TENT4B, NIPBL, CENPE, FCF1, MNAT1, ZNF687, METAP1, PPP1R35, STX4, SF3B4, EIF3E, GPHRB,
COPS2, PPIL1, NSUN4, PARP10, RPS21, EHMT2, NAE1, DDX6, TUBD1, PDAP1, XRCC2, FBXO11, POP4, CDYL, VPS52, AGBL5, ELL, NCAPD3, LENG8, MRPL17, INTS13, RTF2, INTS8, CEP295, POP1,
BASP1, DPM3, CHTF8, EXOC1, PRELID3B, ABT1, SAMD4B, ZNF316, SSX4, SSX4B, ALG12, CTNNBL1, TTK, UBB, AIP, USPL1, H2BC15, POLR1H, MSTO1, MCM3AP, CDC7, DCLRE1B, EEF1B2, FOXD4L3, RNF4,
SOX12, UBE2M, BORA, CCNK, GEMIN8, SEC63, SUGT1, ELP2, HARS2, TRAPPC3, PRAMEF17, ERAL1, PEX5, PRAMEF5, ADAT2, GLRX5, NOL8, TUBGCP5, SCYL1, LAD1, TGFBRAP1, TRMT6, ALS2CL, NMT1, RPUSD4,
EP300, NUP188, SUZ12, UQCRFS1, CENPH, ALG3, HEXIM1, MBD3L4, ART5, KIAA1614, VPS16, TRPM2, DDX19A, EIF4A1, NPIPB9, PPARGC1B, COMMD3, POLR2H, MEAF6, GFM1, MED7, CCAR1, MRPL40, MED10, BORCS8,
SMC6, ACTR5, CMTR1, DPH5, VIRMA, MBD3L3, TRAPPC11, DAZAP1, MRPS34, USP37, CUL3, TOP3A, TXN2, THOC1, FDPS, PFDN2, HSD17B12, INSR, RBM22, SRP9, ZC3H8, NUTF2, TAP1, XRN2, ZNF335,
SPC25, EIF3F, PRPF40B, MAP2K5, MRTFA, DPY19L2, PRKRIP1, IRF2BP2, SMG6, ADAT3, FXN, NOPCHAP1, PABPC4, MAP2K1, DDX11, SPCS2, UTP11, ANAPC10, TAF1A, CHMP5, SLC25A26, FBXO42, GGPS1, H2AC11, RUBCN,
CDCA5, COX7B, CFAP20, GOLGA8R, SMS, PGAP6, GTF2A2, KDM1A, ISY1, BRD4, EIF3J, GLP2R, MIPEP, RSRC2, VEZT, RBBP5, TSFM, ZEB2, ZZZ3, CEP164, UTP25, ELMO1, GMEB2, RAB10, CEP97,
MRPL41, MYO9B, PSMG2, DCTN6, IPPK, NAF1, H2AJ, RAC2, RHOG, ATG9B, HSPA14, EIF3H, IFT54, C8orf33, LIG3, SEC61B, BRIX1, SPRTN, COQ5, FOXD4L6, OST4, PPA1, RBM10, MOCS3, ZMIZ1,
ISY1-RAB43, WASHC5, MRPL20, MRPS18B, MIS18BP1, HIP1, PPIP5K2, PLEKHG2, TXN, NPIPB3, VPS51, HNRNPF, MFN2, DOCK6, LIN9, MRPL10, NOP14, PLK4, MBD3L2, STRN, KPNA6, EMC3, MRPL33, SNAPC3, WDR53,
AKIRIN2, BRCA1, DSN1, EIF4ENIF1, HAUS2, UTP3, DRG2, NPIPB6, CNBP, ERCC6L, NMNAT1, SPTSSA, TCERG1, ITPK1, PRPF39, TIGD5, CUL1, GAR1, MDC1, SCO1, ELOA3P, ANKRD20A1, EEF1G, NBPF6, ESPN,
ARPC3, TADA3, SCUBE1, STAB1, PPP1R15A, INAVA, KNL1, DSCC1, MRPL39, PPIAL4A, PPIAL4C, LZTS3, CHAF1B, DUX4L8, RSL24D1, GOSR2, GTF2F2, KNDC1, MED27, WDR7, CRCP, CDK13, PDIA3, RPLP1, NOC3L,
POLR2F, STT3B, GEMIN6, KATNB1, PISD, HYPK, MYOC, VPS53, HSPA8, POLR3E, AP1M1, MED22, NUCLEOLIN, CMPK1, H4C11, H4C12, PPP1R16A, RILPL2, RRP1, BRD9, E2F1, USE1, CENPL, EPS8L3, SRPRA,
NIFK, PDCD11, RPL17-C18orf32, ZNF236, CHGA, ICE1, SZRD1, VCF2, VPS8, SFPQ, YEATS2, MRPS14, WIPI2, SLU7, BUB1, MMS22L, RRP9, UBA2, ACTR3, TIMM29, CHMP3, DICER1, HNRNPH1, MAGED4, MAGED4B,
RANBP2, ATP6V1E1, MICOS13, RPE, RRP12, CCDC27, CRACD, KIF14, GOLGA6L9, TPX2, TAF10, PAPOLA, TRIM49D2, GGT6, TAF2, TRIM74, OSBP2, YJU2B, SIRT7, SLC22A12, TAF13, BRIP1, CNOT10, MAFG, MPDU1,
PPP4R2, MRPS5, TFDP1, NDC1, UBAP1, GTF3C5, IMMT, RPL36AL, SEC61A2, HNRNPM, MRPS2, SKA3, COX5A, PSEN2, PLEKHG5, MYT1L, SHANK3, COX20, SIK3, SLC25A3, TBL3, NBPF14, YIPF5, MT1E, RNMT,
BRAP, FANCI, SP8, CREB5, DPM1, CCER2, LRPPRC, NBPF4, LSM5, KMT2A, MRTO4, USP36, MBD3L5, NANOS1, PRDM10, TPR, TEDC2, ANKS1A, DHX36, TUBB8, PSAP, H2BC9, GFM2, HPN, MRPS18A,
SOX4, ZMYND8, MTA2, RBSN, NAA20, CCDC116, COG1, CTAGE15, CCDC47, LAMTOR1, LRWD1, TAF1, XYLT2, COG8, RPP38, SRP68, EPPK1, ARMH3, PPP1R9B, EP400, FAM153B, OXER1, ZGLP1, ACTG1, SNRNP40,
LRRC3C, STUB1, ATP5MG, RGS11, UBE2V1, AFG3L2, SMIM11, AGAP4, DDX3X, RSKR, MRPL55, TSLIG3B, YKT6, ACD, MX1, RPL29, YTHDF2, PLAC8, TAF12, C2orf72, CDK5RAP2, MARVELD3, LINGO4, SPATC1, TAF15,
CACNA2D2, PLEKHN1, COX7C, DDX24, OXA1L, C6orf132, GOLGA8J, RBM25, CASP8AP2, PPWD1, CEP85, SMTN, SPICE1, VMA21, ZW10, ATP1A2, DRG1, MATK, ATP5PO, CYB5B, MLST8, PAGR1, COA3, PDPK1, USP17L19,
YLPM1, EXOSC5, TOP1MT, MROH8, XPO6, CFAP184, CENPC, AP1G1, ADGRB2, MROH7, CEP192, TAS1R3, C9orf78, FOXP4, MECR, MRPS11, NFATC2IP, PEDS1, AAGAB, MED15, ANAPC15, MTERF4, TERF1, MYH7B, MTREX,
NMD3, SLC38A10, TRAPPC9, TRIM73, USP7, EFCC1, NAA38, WRAP53, ZNF407, KRT78, RPP25, LAIR1, TCF3, TOMM70, ZNF219, MED28, WRAP73, ALG6, BAGE, BAGE4, BAGE5, CWC22, DNAH10, ISCA1, RGPD8,
FBXL19, CDCA3, KIF15, PRODH, KMT2D, NASP, NTF4, SCMH1, CES2, ST20, DPM2, DYNC1I2, INS-IGF2, RGP1, SLC29A1, UQCRHL, ZNHIT6, CALD1, MRPS10, PPIAL4E, PPIAL4F, RNASEH2B, TSR3, GOLGA6C, ELOA3BP,
TNRC18, ARHGEF35, AGAP6, FNBP4, GRID2IP

Cells: SKM-1 (Lymphoma or Leukaemia Cell Line)
Setup: Timecourse, 14 Doublings
Phenotype: cell proliferation
